Organism: Homo sapiens
Source: Enrichr library LINCS L1000 Chem Pert
Set type: genes differentially expressed after treatment with a drug or compound
Resource: https://clue.io/

Up-regulated or higher (23):
GYPA, BABAM2, PTMA, H4C4, ARHGAP32, GNB5, MEIS3P1, PTPRC, MTMR7, NBR1, DSG2, HBB, PLXNA1, MAP2K2, ARHGAP25, FST, ARHGAP33, NCR3, EIF4EBP2, CDC14A, UTP25, NOTCH1, ARID1A

Down-regulated or lower (27):
- COCH (cochlin)
- FGA (fibrinogen alpha chain)
- IL16 (interleukin 16)
- ECPAS (Ecm29 proteasome adaptor and scaffold)
- COMMD8 (COMM domain containing 8)
- CYP51A1 (cytochrome P450 family 51 subfamily A member 1)
- CDC42EP4 (CDC42 effector protein 4)
- ZSCAN16 (zinc finger and SCAN domain containing 16)
- ABCF2 (ATP binding cassette subfamily F member 2)
- CD80 (CD80 molecule)
- ABCC5 (ATP binding cassette subfamily C member 5)
- ADRA1A (adrenoceptor alpha 1A)
- CLCNKB (chloride voltage-gated channel Kb)
- NPAS1 (neuronal PAS domain protein 1)
- SMNDC1 (survival motor neuron domain containing 1)
- GATA2 (GATA binding protein 2)
- ZZEF1 (zinc finger ZZ-type and EF-hand domain containing 1)
- AHCYL2 (adenosylhomocysteinase like 2)
- STK38 (serine/threonine kinase 38)
- DYNLT3 (dynein light chain Tctex-type 3)
- DIPK2B (divergent protein kinase domain 2B)
- ZSCAN12 (zinc finger and SCAN domain containing 12)
- DPF2 (double PHD fingers 2)
- ZYX (zyxin)
- DCUN1D4 (defective in cullin neddylation 1 domain containing 4)
- COL4A3 (collagen type IV alpha 3 chain)
- NPAS2 (neuronal PAS domain protein 2)

Gene set: CPC009 VCAP 6H-BRD-K11540476-10.0
